Organism: Rattus norvegicus
Source: Enrichr library DrugMatrix
Set type: genes differentially expressed in rat or human cells and tissues after a compound
Resource: https://ntp.niehs.nih.gov/drugmatrix/

Up-regulated or higher (350):
Rps15 Decr1 Npc2 Penk Alas2 Atp1b3 Eif5 Eif2s1 Rps11 Srsf11 Trim72 S100a4 Gclc Pcsk6 Sh2b1 Nfe2l2 Psma4 Vps25 Mrpl9 Hacd1 Adi1 Isca1 Herpud1 Fth1 Skic8
Adprhl1 Med1 Cd63 Apoo Slc4a1ap Zranb2 Cavin3 Ngdn Scoc Selenbp1 Pln Tmem126a Scp2 Mrps23 Ciao2a Stmn1 Mrps14 Fhl2 Oxr1 Psenen Cox6a2 Baz1b Clu Slc6a8 Higd2a
Atad1 Macrod1 Ldha Vps51 Rac1 Nfib Cep19 Tmem82 Prodh1 Mtch2 Atp6v1c1 Usp2 Mrpl32 Selenof Cpd Plaa Npm1 Hspe1 Hddc3 Fxyd2 Ldhal1 Lum Ivns1abp Atp5pb Septin2
Gatad2b Nae1 Acaa2 Nsa2 Ppp2r1b Pmpca Pmp22 LOC100125365 Cd1d1 Dgat2 Pik3ip1 Cavin1 Mrpl30 Rab11b Degs1 Hopx Tmlhe Rpl12 Prph Dus1l Bhlhe41 Itgb1bp2 Nit2 Atp2b1 Trim63
Hspb8 Cisd2 Fam162a Mrpl16 Psmd4 Cox8b Slc25a3 Lias Pnpla2 Ndufa10l1 Mrpl53 Rere Mrps25 Mgp Snw1 Mrpl42 Ubqln4 Laptm4b Ypel3 Cops9 Canx Bckdk Psma1 Gpcpd1 Babam2
Ttc1 Plpp3 Kcnj8 Atp5mc1 Tff3 Creg1 Rps19 Dpp7 Atp5mc2 Dync1li2 Psmb3 Actn2 Gpx3 Hspb6 Hmga2 Gpr21 Ccdc47 Rpl10 Plekha1 Nrep Tacr1 Rpsa Anxa1 Timp2 Maf1
Ccnd2 Cd74 Myadml2 Cd36 Popdc2 Tst Fuom Aadat Dcn Ltbp4 Chchd3 Sesn1 Cyp4b1 Gypc Col6a3 Gmpr Ppp1ca Hao2 Mpc1 Psmd3 Mrpl43 Fn3k Manf Btbd1 Eif3a
Mrps5 Dhrs7c Ndufb11 Ube2g1 Grpel1 Cox7a2l Mrps9 Mef2a Tmem50a Kgd4 Pole4 Gadd45a Folr1 Gda Rhot1 Pgm2 Adamtsl4 Sdf4 Tmed2 Pdk4 Gsta3 Rab29 Pecr Btf3 Gyg1
Dohh Clic2 Slc25a33 Mtx2 Ctsh Nedd4 Cycs Psmd6 Txn1 Hadhb Col5a1 Golga4 Cdv3l1 Lamp1 Tpm4 C18h18orf32 Smim3 Tmem50b Mrpl45 Copb2 RT1-Da Gnb1 Tbca Aldh3a2 Washc3
Tmod1 Fmc1 Bag3 Cd48 Tmt1a Mcee Sdcbp Zbtb7a Hfe Tsc22d4 Bola3 Psma6 Wipf3 Wbp2 Tnfsf12 Sfr1 Bola1 Cpt1a Hhatl Stmp1 Marchf6 Rtn2 Hipk1 Rps6 Ttn
Casq2 Rapgef5 Rgs5 Tceal9 Ppa1 Zeb1 Sccpdh Slc25a20 Hikeshi Psmb7 Rnf166 Mylk3 Atp5po Pfdn1 Rangrf Sec11a Cnot7 Copz2 Rarres2 Sptbn1 Pdp1 Sirt5 Mybpc3 Igfbp5 Ilk
Unc119 Il1rap Bsg Adgre5 Polr2i Akr1b1 Hrc Mrfap1 Idh3g Vps29 Tfam Trir Hsbp1 Cdc42 Ramp2 Tsc22d1 Tnni3 Rps17 Uqcrc2 Hprt1 Tcea3 Ube2b Ak3 Rps10 Rpl10a
Vamp5 Hadh Ccdc28a Sar1b Cox5a Dnaja2 Rpp30 Pfdn5 Aoc3 Ugp2 Myl3 Immt Cert1 Nap1l4 Son Pdk1 Ptp4a3 Tnni3k Csrp3 Schip1 Cox7b Akr1a1 Atp5f1d Selenop Msrb1
Rab11a Cstb Plekhf1 Cox14 Dnajc12 Perp RGD1563521 Retsat Popdc1 Add3 Coa5 Alas1 Prdx2 Smyd2 Zfyve21 Arhgef12 Spink8 Cyb5a Mrps12 Acsl1 Lman1 Eif3g Abhd18 Plpp7 Lamtor2

Down-regulated or lower (250):
Abra, Acadl, Acadm, Acads, Acadvl, Acta2, Afg3l2, Akap17a, Akt1, Akt2, Alkbh3, Alpk3, Amfr, Ankrd10, Ankrd13c, Ap2m1, Apoe, Araf, Arhgap21, Arhgef7, Arl2bp, Arl6ip5, Atf3, Atosb, Atp1b1,
Atp5f1a, Atp5f1c, Atp5mc3, Bpnt1, Btbd2, Btg2, Bzw1, Bzw2, C1qbp, Calm3, Cav1, Ccdc141, Ccn2, Ccng1, Cfl1, Chmp5, Churc1, Cidea, Cisd1, Cisd3, Clpx, Col5a3, Col6a1, Cops4, Cops6,
Cox15, Cpt1b, Cr1l, Crat, Cryab, Ddc, Ddit4l, Ddx50, Dennd2b, Depp1, Dlat, Dlgap2, Doc2g, Dot1l, Dynll1, Dynlt3, Efr3a, Egln1, Eln, Emc10, Enpep, Ephx2, Etfb, Faap24, Fabp4,
Fbxw5, Fez2, Flna, Fos, G0s2, Gars1, Gja1, Gpc1, Grn, Gstp1, Hif1a, Hip1r, Hk1, Hmgn3, Hnrnpm, Hrg, Hspa5, Hspa8, Hspb7, Htra3, Ibsp, Icam1, Ier2, Inpp5a, Irf2bpl,
Isg20l1, Itm2c, Ivd, Jun, Kank1, Kcnk3, Kcnt1, Klc1, Klf4, Klhl7, Kmt2b, Kmt5c, Lamb2, Ldb3, Lmcd1, LOC690109, Loxl1, Lrp1, Lrpprc, Lsm14a, Lypla2, Man1c1, Mavs, Mdh2, Mfn2,
Miga2, Mmp15, Mtus1, Myadm, Myh9, Ndufb7, Ndufb8, Ndufs2, Ndufs6, Ndufs7, Nexn, Nfe2l1, Nlgn2, Nme2, Nnt, Ntmt1, Nudt4, Otud4, Pacc1, Pcolce, Pdia3, Pgam1, Phospho1, Pkdcc, Pkp2,
Plat, Plcg1, Plxnd1, Ppp1cb, Ppp1r18, Ppp1r3c, Prpf19, Psmd2, Psme1, Pts, Qki, Rab11fip5, Rbbp7, Rbis, Rbm18, Rbpms, Rhoa, Rmnd5a, Rnase4, Rnf10, Rnf7, Rnpep, Rpl23, Rpl6, Rps20,
Rps3a, Rps8, Rtl8a, Scn7a, Sdhb, Sdhd, Serpina3c, Serpinh1, Sert1, Sft2d1, Sh3bgr, Slc12a7, Slc25a4, Slc38a2, Slc7a1, Sln, Smad5, Smap2, Smpd1, Snrnp27, Snx3, Sod2, Sorbs1, Sparc, Sparcl1,
Spcs3, Src, Srrm2, Stard7, Suclg1, Sugp2, Swi5, Syncrip, Tcf4, Tfrc, Tgm2, Tgoln2, Thada, Timm10, Tle5, Tln1, Tm9sf2, Tmed7, Tmed9, Tmem134, Tmem65, Tnfaip1, Tpbg, Tpm1, Tppp3,
Tpt1, Triobp, Tspan3, Tubb4b, Tubb5, Uba2, Ube2j2, Uqcc2, Uqcrh, Urod, Vdac2, Vdac3, Vegfa, Vim, Wdr13, Wsb2, Xirp1, Ybx3, Ywhah, Zc3h15-ps3, Zfand6, Zfp219, Zfp330, Zfp36, Zfp638

Set: Epinephrine-0.0375 mg/kg in Saline-Rat-Heart-1d
